# Oligosaccharide-Dependent Anti-Inflammatory Galectin-1 Bowel GSE137257 1

Organism: Mus musculus
Source: Enrichr library RNAseq Automatic GEO Signatures Mouse
Set type: genes differentially expressed between conditions of a GEO RNA-seq study

Up-regulated or higher (250):
Ccl2, Ctsl, Zbtb42, Cdk18, Clec4e, Irgq, Pcbp2, Map7d1, Il10, Csf1r, Dnajc5, Tab2, Clec4d, Gna13, Zfp106, C9orf72, Ch25h, Tor1aip2, Fn1, Pi4k2a, Ripk1, Hk3, Gm16464, Trim25, Gm8797,
Phf23, Casp4, Crk, Daxx, Zc3h11a, Pnrc1, Rpl27-ps3, Sowahc, P4ha1, Gpi1, Zfp36, Fabp4, Atp6ap2, Ube2r2, Gm7334, Gatad2a, Smcr8, Ripor1, Ankrd50, Mki67, Tmx4, Pnpla2, Nfkb1, Kmt5a, Nlgn2,
Ccr1, Lamc1, Cxcl10, Plagl2, Furin, Gm10359, Ddx3x, Adgre1, Tbc1d10b, Ube2g1, Actr1a, Sat1, Lratd2, Zfp143, Luc7l3, Tor3a, Rps27a-ps3, Cnn3, St6galnac4, Gm12671, Apobec1, Pum2, Prdx5, Hcar2, Garre1,
Gem, Zfp628, Katna1, Ccl3, Fnip2, Tnc, Rab1a, Rragc, Ccl7, Nceh1, Fnbp4, Nampt, Hip1, Npepps, Edn1, Prrc2c, Gmip, Atp6v1b2, Snx8, Piezo1, Atf4, Wdr91, Sphk1, Slc8b1, Slc38a2,
Jun, Eif4e, Rpl15-ps3, Etf1, Tuba4a, Niban2, Slc11a2, Idh1, Ptbp1, Gls, Il6ra, Gla, Vcpip1, Sgpl1, Naa25, Tlr13, Adamts4, Ehd4, Rnf213, Creb1, Mcoln2, Tbc1d15, Hipk1, Baz1a, Ppp4r2,
Rbpj-ps3, Fam20c, Slc25a37, Hlx, Smg8, Hnrnpf, Dtx2, Or2v1, Ube2z, Tuba1c, Slc16a10, Ndel1, Septin11, Mafk, Mxd1, Trip10, Vav1, mt-Nd3, Cxcl2, Rsad2, Cd180, Samd9l, Hsp90aa1, Mapkapk3, Zfp335,
Psd4, Amd2, Ahnak, Isg15, Carhsp1, Elf1, Maf1, Slc3a2, Man1a, Slfn9, Etnk1, C3ar1, Map2k3, Ccl4, Usp31, Cyth1, Slc31a1, Por, Steap4, Tlr2, Rab3il1, Szrd1, Tnpo1, St8sia4, Fzr1,
Vdac2, Inppl1, Sgms2, Mapk1ip1l, Samsn1, Chd4, Gvin4, Anpep, Socs3, Galnt6, Igtp, Spag9, Trip12, Ankrd17, Npc2, Pcyox1, Zdhhc20, Nup98, Cep170b, Rab20, Mrc1, Irgm1, Tnpo2, Lyz2, Heca,
Ep300, Emp1, Slc39a10, Tiparp, Notch1, Tle4, Ptgs2, Srsf6, Suds3, Ifit1, Mfsd11, Il1rn, Ccnyl1, Mat2a, Cebpd, Sbno2, Sertad2, Papola, Mid1ip1, Uhrf2, Eif4a1, Pabpc1, Mier1, Maf, Oasl1,
Gm7332, Atp6-ps, Npc1, Trir, Jak1, Eef2, Slc26a2, Susd6, Zbed6, Ubxn7, Gdf15, Selenop, Vat1, Nufip2, Eif5, Zfp516, Cmpk2, H3f3b, B2m, Cln8, Cacul1, Tubb4b, Tnfrsf1b, Hspa8, Phf13

Down-regulated or lower (250):
Dhx58 Dhx30 Tmpo Hmgn3 Aldh1b1 Gm17132 Vopp1 Lacc1 Zc3h7a Gm13722 Rbpj Anxa1 Btg3 Htt Fscn1 Polg mt-Atp6 Il1a Trim30d Dpysl2 Stard7 Mideas Ccar2 Zfp811 Gprc5c
Gtf2h3 Slc7a7 Icam1 Zfp111 Rab29 Ppp1r21 Tfam Zfp658 Trim14 Itga5 Dhx35 Dbnl Kctd18 Zeb1 Nopchap1 Caps2 Ifi203-ps Ddi2 Cd83 Zbp1 Nxf1 Iigp1 Klf8 Cxcl9 Mmp13
Flna Fyco1 Nsmaf Myadm Fpr1 Slc31a2 Lztfl1 Actb Traf1 Alpk1 Slc7a2 Lrrc14b Gdi1 Ice1 Gm6483 Jarid2 F830016B08Rik Gm37102 H2-Q7 Pirb Elac1 Isg20 Elmod2 Aldh6a1 Siral2
Pwwp3a Pilra Cdc42ep2 Hdc Kif3b Il2ra Trim34a Ccl9 Rapgef2 Casp7 Zfp629 Gm20482 Gm17131 Polm Adora2a B4galt6 Fcgr2b 2610005L07Rik Gpr85 Plekha2 Rnf14 Snn Coxfa4l3 Slc49a3 Cnbp
Serpine1 Acad9 Eml2 Il18 Zyx Sema4a Trim26 Atr Inpp1 Zfp617 Phf11a Appl1 Gm45038 Pik3r6 Avl9 Col27a1 Kdm4a Agrn Tep1 Mapk11 Rasgrp1 Tnfsf8 Atxn7l1 Ints2 Gm37515
Gm42669 Gbp5 Gm42927 Xaf1 Gtf3c3 Klf10 Ciz1 Gpr84 Itga4 Slc30a1 Sele Tarm1 Gbp9 Cd40 Ccnt2 Mx1 Serpina3g Ncf1 Nudt17 Il15ra Il6 Rpp14 Mmp25 Selp Heg1
GM21897 Cnn2 Pnp2 Gm43802 Kif5c Azin1 Gm42785 Flnb Zdhhc6 Phldb1 Ikbke Il12b Itgb8 Mtmr4 Trim30c Tnfsf4 Nrros Cst7 Hdac1 Gm13835 Foxred1 Gbp3 Ptpro Phf21a Atp11a
Tmem229b Gm28438 Ski Csrp1 Ikbkb Slc2a6 Cp Anp32a Mtdh Hus1 Trps1 Rnaseh1 Gbp4 Pdzd11 Bcl2l11 Hars2 Itgal Bltp2 Apobec3 Zbtb37 Ccnd2 Extl3 GM21962 Ier2 Crebl2
Gbp7 Cstf2 Cav1 Cr1l Rasgef1b Creb5 Tgfbi Ccdc50 Zfp263 Helz C1ra Tnfrsf14 GM10040 Gda Apobr Tnfaip2 Rft1 Lims1 Fgr Gm28539 Vma21 Myo1g Szt2 Zfp961 Slfn10
Lap3 Gvin2 Cabin1 Ddx60 Top3b Itpkb Lcp1 Il4i1 Zfp113 Mt2 Il1b Ktn1 Dusp2 Pex11b Klf7 Glipr2 Atp6v0a1 Ago3 Asap1 Pycard Dennd6b Megf8 Tlr1 Marcksl1 Ldlr

Study: GSE137257
